# CPC013 PC3 24H-BRD-K62970326-10.0

Organism: Homo sapiens
Source: Enrichr library LINCS L1000 Chem Pert
Set type: genes differentially expressed after treatment with a drug or compound
Resource: https://clue.io/

Up-regulated or higher (42):
- AAGAB (alpha and gamma adaptin binding protein)
- ABCA5 (ATP binding cassette subfamily A member 5)
- ABHD6 (abhydrolase domain containing 6, acylglycerol lipase)
- ACTL8 (actin like 8)
- ADH5 (alcohol dehydrogenase 5 (class III), chi polypeptide)
- ANKRA2 (ankyrin repeat family A member 2)
- ANKRD10 (ankyrin repeat domain 10)
- ANXA11 (annexin A11)
- AP2S1 (adaptor related protein complex 2 subunit sigma 1)
- ARHGEF6 (Rac/Cdc42 guanine nucleotide exchange factor 6)
- ASPN (asporin)
- ATP6V0C (ATPase H+ transporting V0 subunit c)
- CDHR1 (cadherin related family member 1)
- CLCNKB (chloride voltage-gated channel Kb)
- COMT (catechol-O-methyltransferase)
- CROCC (ciliary rootlet coiled-coil, rootletin)
- DCTN5 (dynactin subunit 5)
- DKC1 (dyskerin pseudouridine synthase 1)
- EDNRA (endothelin receptor type A)
- EIF2B3 (eukaryotic translation initiation factor 2B subunit gamma)
- EMC7 (ER membrane protein complex subunit 7)
- GATA3 (GATA binding protein 3)
- GNL3L (G protein nucleolar 3 like)
- GOLGB1 (golgin B1)
- GPRASP3 (G protein-coupled receptor associated sorting protein family member 3)
- GULP1 (GULP PTB domain containing engulfment adaptor 1)
- HAB1
- HEXA (hexosaminidase subunit alpha)
- HLA-B (major histocompatibility complex, class I, B)
- HRH3 (histamine receptor H3)
- IFNA2 (interferon alpha 2)
- KIF15 (kinesin family member 15)
- NR0B1 (nuclear receptor subfamily 0 group B member 1)
- NR0B2 (nuclear receptor subfamily 0 group B member 2)
- NRG1 (neuregulin 1)
- OXCT1 (3-oxoacid CoA-transferase 1)
- PDX1 (pancreatic and duodenal homeobox 1)
- PHKB (phosphorylase kinase regulatory subunit beta)
- PIK3R3 (phosphoinositide-3-kinase regulatory subunit 3)
- PTK2B (protein tyrosine kinase 2 beta)
- VAV3 (vav guanine nucleotide exchange factor 3)
- ZSCAN12 (zinc finger and SCAN domain containing 12)

Down-regulated or lower (47):
- NAV2 (neuron navigator 2)
- PPFIBP2 (PPFIB scaffold protein 2)
- HAVCR1 (hepatitis A virus cellular receptor 1)
- ANK2 (ankyrin 2)
- ALDH18A1 (aldehyde dehydrogenase 18 family member A1)
- MYL9 (myosin light chain 9)
- ZSCAN2 (zinc finger and SCAN domain containing 2)
- ANKRD12 (ankyrin repeat domain 12)
- HUWE1 (HECT, UBA and WWE domain containing E3 ubiquitin protein ligase 1)
- ZSCAN18 (zinc finger and SCAN domain containing 18)
- CAPN3 (calpain 3)
- CES3 (carboxylesterase 3)
- IGFALS (insulin like growth factor binding protein acid labile subunit)
- CALCRL (calcitonin receptor like receptor)
- DUSP3 (dual specificity phosphatase 3)
- NSUN6 (NOP2/Sun RNA methyltransferase 6)
- KCND3 (potassium voltage-gated channel subfamily D member 3)
- LSR (lipolysis stimulated lipoprotein receptor)
- BCL2 (BCL2 apoptosis regulator)
- ZWILCH (zwilch kinetochore protein)
- FERMT2 (FERM domain containing kindlin 2)
- COPS7B (COP9 signalosome subunit 7B)
- NRP1 (neuropilin 1)
- CLN3 (CLN3 lysosomal/endosomal transmembrane protein, battenin)
- FOLH1 (folate hydrolase 1)
- UFM1 (ubiquitin fold modifier 1)
- CDKN1A (cyclin dependent kinase inhibitor 1A)
- ACTB (actin beta)
- ZNF132 (zinc finger protein 132)
- AMD1 (adenosylmethionine decarboxylase 1)
- DTNA (dystrobrevin alpha)
- PIP4K2B (phosphatidylinositol-5-phosphate 4-kinase type 2 beta)
- ESM1 (endothelial cell specific molecule 1)
- NRAS (NRAS proto-oncogene, GTPase)
- PTPRC (protein tyrosine phosphatase receptor type C)
- GPR85 (G protein-coupled receptor 85)
- IL22RA1 (interleukin 22 receptor subunit alpha 1)
- ARHGEF18 (Rho/Rac guanine nucleotide exchange factor 18)
- COPS8 (COP9 signalosome subunit 8)
- CDT1 (chromatin licensing and DNA replication factor 1)
- BCAR3 (BCAR3 adaptor protein, NSP family member)
- BCL6 (BCL6 transcription repressor)
- HUS1 (HUS1 checkpoint clamp component)
- CUL5 (cullin 5)
- PPIA (peptidylprolyl isomerase A)
- CEND1 (cell cycle exit and neuronal differentiation 1)
- CNOT4 (CCR4-NOT transcription complex subunit 4)
